Organism: Homo sapiens
Source: Enrichr library Microbe Perturbations from GEO
Set type: genes differentially expressed after infection
Resource: http://www.ncbi.nlm.nih.gov/geo/

Up-regulated or higher (365):
CX3CL1, IFNL3, PCGF5, RNF19B, NCF2, CD274, GCA, C2orf66, PPP1R18, PML, SAMD9L, RASGRP3, OAS3, JUNB, ZC3H12C, LAP3, NEDD1, PPM1K, RAB8B, TNFSF10, STARD4, CGAS, ICAM1, IL1RN, GBP5,
IRAK2, IFNB1, S1PR3, ARAP2, CCL4, UBA7, ISG20, CPEB2, SLFN12, VEGFC, PARP8, SWT1, RRAD, SLC35G3, RND1, NUPR1, SERPINB9, S100A3, KCTD11, EREG, CEACAM1, MX2, IL22RA1, MAP3K8, SHFL,
TNFAIP3, BST2, SCARNA17, RIGI, MASTL, GJB4, RICTOR, IFNGR2, SLFN5, GPBP1, RIPK1, OAS2, TRIM21, TDRD7, CSRNP1, EIF2AK2, STARD5, XAF1, LINC02877, CCL5, RBBP6, HLA-F, BRCA2, HBEGF, PLAUR,
DHX58, IFITM2, VEGFA, TMEM62, TNFAIP8, PYGM, IL6, NFKBIZ, HERC6, EPSTI1, TIPARP, ATF3, PLAAT2, CCNA1, LOC100506990, PMAIP1, FAM131C, IFIT3, OLR1, GBP4, ETV3, JAK2, OASL, ZC3HAV1, GBP6,
APOBEC3B, IFNL2, IFIT2, RBM43, NOCT, SNORD13P3, TSLP, HRH2, TAP1, IL7R, GNB4, HIVEP2, SLC25A28, CKS2, SGMS2, TTC39B, APOL2, CDKN2D, APOBEC3F, DNAJA1, ZC3H12A, ZNF594, PABIR3, KIAA0040, PHOSPHO1,
SERTAD1, SYNPO2, TOMM6, APOL6, RNF114, CFB, GIMAP2, CXCL10, TRIM69, HDX, MXD1, JUN, CD83, KDM7A, TLK2, THEMIS2, PRDM1, IFI6, SP100, CASP1, PSMB9, NLRC5, ZBP1, UBE2L6, NINJ1,
CNP, KBTBD8, CH25H, IRF7, TNFSF13B, TENT5A, PLEKHA4, EPB41L4A-AS2, SMOX, PHF11, B4GALT5, TNFAIP2, TAGLN3, PANX1, TMEM140, TMEM171, SEMA7A, CCL20, ZBTB42, DDX60, PGF, INHBA, NEUROG1, SEMA3A, BLZF1,
TRIM5, GMPR, KPLCE, IFITM1, PRKD2, CARD17P, THSD1, ACE2, ELOVL7, TMEM229A, IRF6, STX11, IER2, CALHM5, ZNF107, G0S2, IL1A, PARP12, HCAR3, RP2, PRR15, PSMB8, RNF122, ARRDC3, TNIP3,
HIP1R, IFNAR2, GBP7, NFKBIA, NMI, CXCL11, SLC15A3, CMPK2, CCL4L1, FAM111A, PCF11, STAT1, NFE2L3, CASP10, IFNL1, IL17C, CSF1, SP6, KBTBD2, ZCCHC2, LCE3D, KLF4, TRIM38, CXCL9, SMAD3,
APOL1, MAST4, SAMD9, PARP9, RIPK2, HSH2D, PELI1, RELB, ATP10A, CASP7, TLR2, FOS, USP18, DCP1A, EGR1, STAT2, C3AR1, HLA-DOB, OGFR, FAM230B, MOB3C, NEURL3, IFITM3, LPAR6, IFI44,
PARP14, SERPINB10, LGALSL, CSRNP2, PNPT1, GTPBP2, RAET1L, KLF6, N4BP1, ARL5B, RAB24, IDO1, IL15RA, SGPP2, LGMN, WARS1, TRIM25, CARD16, ETV7, GALM, HELZ2, TNF, FBXO39, SCARNA7, TLR3,
PDZD2, MLKL, PLSCR2, OAS1, PDP1, IFI27, XRN1, IFIT1, GCNT4, CCL3L3, IFIT5, FMR1, RSAD2, CCL2, EDN1, ANTXR2, IL36G, TRIM26, RNF213, TRIM14, AGER, FLJ25694, NFKBIE, NEDD9, IRF1,
HERC5, EFNB2, OVOL1, TFPI2, PTGER4, BATF2, SDC4, PLSCR1, CXCL8, IER3, ZNFX1, GCH1, APOL3, IFIH1, IFI35, BMAL2, SLC7A2, RTP4, KIAA1217, PLEKHA7, CLTRN, ANGPTL4, ISG15, IFI44L, PHACTR4,
ADAR, SCARNA9, IGFBP6, GPR84, SLC2A3, BIRC3, SOD2, IL6ST, MX1, PRR5L, MYD88, GBP3, PPP1R15A, TLDC2, SP110, MRGPRX3, SOCS1, IFIT1B, HEY2, LAMP5, DDX60L, TNIP1, SLC25A37, NT5C3A, MMP13,
USP41P, ETS2, ZFP36, TMEM92, LAMP3, DTX3L, TGM1, TRANK1, IFI16, ARL14, IRF2, ZBTB43, TOR1B, KRT6B, SEMA3D

Down-regulated or lower (235):
CYP2B6, AKR1B10, ARHGAP29, BCAT1, DDIT3, UBR3, EPGN, PRMT6, ATOSA, SRBD1, FLJ38379, NAF1, ACO1, TRIM2, DLEU1, ZNF542P, COP1, KITLG, SLX4IP, GNE, MCC, MST1, BCL2L15, LPAR1, FER1L6,
MRPL35, RGCC, RCN3, TPTE2, ZNF510, ZNF568, CEACAM7, SNORD27, MEIS1, CPT1A, UPRT, WNT5A, VGLL1, SNORD74, DTD2, BBS5, SCIN, ZNF33B, SNORD52, NAA40, E2F5, SOX2, LAMA4, PGBD3, GASK1B,
ARL4D, RAB30, ZNF204P, GAPVD1, PRIM1, TRAM2, TMC5, SLC6A6, LRIG1, CTH, UBE2M, CFAP418, PCDH18, SLC25A15, ZNF790, SESN1, MSANTD4, ZNF383, COL1A2, CYP2R1, GPD1L, SLC25A12, PSAT1, FLJ45950, RRS1,
JPH1, TK2, ARRDC4, CYP1A1, SNORD44, SMARCA2, POLR1A, PRMT9, ABHD10, TGFB2, SLC15A2, ARHGDIB, ZNF445, HEATR3, ID3, LOC100134868, ZNF605, DDHD1, CYP1B1, HAS2, PPP1R3C, TRPS1, POLR1E, ANKEF1, PIK3R3,
FAM217B, PIGM, PUS10, ANP32A, WDR3, ARID2, ZNF780B, CYREN, NADK2, RPRD2, PDGFRB, URB2, RIDA, SNORD28, SNORD64, TIMM21, PLIN2, ANKRD1, ARHGAP18, JMY, POLR3B, PHF3, EXPH5, RARB, RWDD2A,
SUPT20HL2, AREG, MIR503, PRAG1, ZNF677, FASTKD3, COL12A1, ABCA1, LDAH, ZHX3, STEAP2, TFCP2L1, KIF20B, FADS1, STC2, SLC35D1, SYDE2, SYBU, PLK2, GPSM2, C3, ALDH18A1, SLC16A7, FARS2, TGFBRAP1,
ZNF175, CCDC125, ASB13, DAPK1, CYB5D1, RBBP9, LGR4, SLC16A14, RNU5A-1, DIS3L, ZNF485, FAM86C1P, DPH6, CLIC6, LYRM7, SCFD2, HSP90AA6P, TMEM144, GIT2, SNORD77, SLC7A5, SNX33, SLC5A6, COL6A3, RFXAP,
NID1, ZNF483, SNORD25, RTN4IP1, KLHL8, GCNT3, WDR35, SRGAP1, CCN1, SHPRH, SEPSECS, LTBP1, KTI12, LURAP1L, MGA, ZNF691, SFMBT1, RNF43, DCN, TMEM120B, SNORD75, DKK1, COL3A1, SNORD45A, SPDL1,
TIGD2, WDCP, BAG2, CCP110, PDGFRA, VPS18, ZNF615, IGF2R, TSEN2, ZNF713, FUCA1, POGLUT2, ZNF420, ADGRF1, TTC19, PER2, ADAMTS12, FLRT3, SNORD78, CYP2B7P, NID2, SH3BGRL2, ZNF283, FBN1, THBS2,
FZD3, DAGLB, DEPTOR, ARHGAP32, RHOBTB3, CEP97, HPGD, TIMP2, FLJ13744, GPATCH11

Set: pandemic influenza H1N1 (pdmH1N1) A virus (A/Hong Kong/415742/2009)_human_type I-like alveolar epithelial cells_GDS4239_microbe:22
Study: GDS4239
